Experiment: FOXA2 KD DEC HUMAN GSE44875 RNASEQ DOWN
Species: Homo sapiens
Database: ChEA3 benchmark signatures
Content: genes that go down after a single transcription factor is knocked out, knocked down or overexpressed (GEO study)

Genes (412):
ABCC4, ACOX3, ACTR2, ADH5, AFDN, AGL, AGPS, AHNAK, AIDA, AKAP13, ALDH3A2, ALPK3, ALPL, AMOTL1, ANGPT2, ANP32A, ANXA6, API5, APLP2, APOE, ARF1, ARF4, ARF5, ARHGAP28, ARHGAP42,
ARL4D, ARL6IP1, ARPP19, ASH2L, ATF7IP, ATP1A1, ATP2A2, ATP2B1, ATP5F1A, ATXN7L3B, B3GNT5, BCR, BEX3, BMP2, BMPR2, BTBD3, CACYBP, CALM2, CALM3, CAMK2D, CAMKK2, CANX, CAPNS1, CARHSP1, CASK,
CBR1, CBS, CBX1, CCKBR, CCNG1, CCNI, CCT2, CD24, CD63, CDC42, CDC42EP4, CDH2, CDK6, CELF1, CERS6, CFLAR, CGNL1, CLDN7, CLIC4, CLMP, CLTC, CMTM4, CNOT1, COL1A2, COL4A1,
COL4A2, COL4A6, COL5A2, COL6A1, COL9A3, COLEC12, COPB2, CPE, CPNE3, CRABP2, CRIPTO, CSDE1, CTNNB1, CTNND1, CTSV, CWC27, CYP26A1, DAG1, DBN1, DCAF7, DCPH1, DDX17, DDX3X, DDX5, DIO3,
DMKN, DNAJA1, DNAJC10, DNAJC15, DPYSL3, DSG2, DSP, DUSP4, DYNC1I2, EHHADH, EIF3E, EIF4A2, EIF4B, EIF4G2, EIF4H, ENAH, EPB41, EPCAM, EPSTI1, ERBB4, ERRFI1, ETS1, F11R, FAM184A, FARP1,
FBLN1, FBN2, FGF17, FKBP8, FLNB, FLOT1, FLOT2, FN1, FOXH1, FSCN1, FST, FTH1, FTL, FUT8, FXR1, FZD5, FZD7, G3BP1, GAB2, GABARAPL1, GALNTL6, GATA4, GATA6, GDI1, GDI2,
GJA1, GLUL, GMFB, GNAL, GNAS, GNB1, GPR107, GRB10, GRSF1, GSTP1, GTF2I, GTF2IP1, GTF2IP4, H1-0, H3-3B, HACD3, HAS2, HDAC2, HDGF, HELLS, HIF1A, HIGD1A, HMGA2, HMGN1, HNRNPA2B1,
HNRNPC, HNRNPF, HNRNPK, HSD17B4, HSP90AA1, HSP90B1, HSPA4, HSPA5, HSPA8, HSPH1, HUWE1, IGF1R, IGF2BP3, IGFBP5, INPP4A, IPO5, IQGAP1, IST1, ITGB5, JCAD, JUP, KDM5B, KIAA1191, KIDINS220, KIF1B,
KIT, KLF6, KLF8, KRAS, KRT19, KRT8, KTN1, L1TD1, LAMA1, LAPTM4A, LAPTM4B, LARP7, LHFPL2, LIFR, LIN28A, LPGAT1, LRATD2, LRBA, LRIG3, LSM14A, MACROH2A2, MAGED1, MAGED2, MANEA, MAPRE1,
MARCKS, MCC, MDH1, MDK, MED13L, MEST, MEX3A, MFAP4, MFHAS1, MGAT5, MGST2, MID1IP1, MKRN1, MLEC, MLYCD, MORF4L1, MRPS6, MSANTD3-TMEFF1, MSH6, MSN, MT-CO1, MYCT1, MYO1B, MYO6, NAMPT,
NCOA4, NDFIP1, NHERF1, NMU, NPC2, NPEPPS, NPM1, NQO1, NR6A1, NRAS, NREP, NSD1, NTN1, NUAK1, NUCKS1, NUDT4, NXN, OGA, OTX2, P3H2, PAPSS1, PATJ, PBX2P1, PCBP1, PCBP2,
PCNP, PDE10A, PDIA6, PDLIM1, PEG10, PELI1, PFKL, PFN2, PGM1, PHACTR2, PJA2, PKP2, PPM1K, PRDX1, PRKCI, PRPF40A, PRR14L, PRRC2B, PSIP1, PSME4, PTGR1, PTPN13, PTPRF, PXDN, RAB17,
RAB1A, RAB3B, RAD21, RAD50, RBFOX2, RCAN3, RDX, RESF1, RGS5, RHOBTB3, RHPN2, RNF125, RNF213, RNF8, RPRM, RPS11, RRBP1, S100A10, SAE1, SALL1, SALL4, SDC3, SDCBP, SELENOI, SEMA3E,
SEMA5A, SERINC5, SERPINB9, SERPINH1, SET, SETD5, SF3B1, SFRP1, SINHCAF, SLC16A1, SLC25A13, SLC25A29, SLC2A3, SLC35A3, SLC3A2, SLC44A1, SLC5A3, SLC7A5, SMAD5, SMARCA5, SND1, SOX17, SOX4, SPCS3, SPINT2,
SPTBN1, SREK1IP1, SSB, SSBP3, ST13, STAT1, STAU2, STC1, STK26, STMN1, STT3B, TBC1D5, TBCA, TBL1XR1, TCTN3, TFG, TLE5, TMBIM6, TMED10, TMEM123, TMEM135, TMEM150C, TMSB10, TNRC18, TP53I11,
TPM3, TRIM2, TRIM71, TRO, TTC3, TUBB3, TXNRD1, TYRO3, UBA1, UBB, UBC, UBE2D3, USO1, USP22, VANGL2, VCP, VDAC2, VEGFA, VRTN, WAC, WASF2, WLS, WNK1, XPO1, YAP1,
YPEL5, YWHAB, YWHAE, YWHAG, YWHAZ, ZBTB10, ZIC3, ZMYM2, ZNF121, ZNF24, ZNF571, ZNF649
